# Folic acid_HEC-1-A

Organism: Homo sapiens
Source: Harmonizome dataset Tahoe Therapeutics Tahoe 100M Perturbation Atlas
Set type: drug perturbation
Association: gene-drug perturbation associations by differential expression of gene following drug perturbation
Measurement: gene expression by RNA-seq

Folic acid perturbation in HEC-1-A cell line (Tahoe Therapeutics)

Increased expression (100):
MYH9, POTEF, TXNRD1, GBE1, ITGB8, ANLN, WWOX, MACROD2, DIAPH1, LUC7L3, TBL1XR1, FLNA, PTMA, ACTR3, SMAD3, PRELID2, PDE4D, FTH1, MKI67, TBC1D5, PCBP2, MYEOV, PKM, BCL2L1, RNF145,
ADAM9, EZR, PCLO, EEF1A1, CORO1C, POLA1, ITPR3, DIAPH3, SRRM2, SNX9, PAX8, PDGFC, SETD5, BARD1, RPS29, XPO1, RPL35A, FAT1, RAD51B, TRIO, BICC1, TRA2B, CCNL1, AXL, MATR3,
RTN4, OXR1, FAF1, PHC3, UTRN, RPLP1, SREK1, ANKRD36, DHX15, HNRNPH1, UPP1, FOSL1, NRIP1, BBS9, HELZ, SFPQ, IMMP2L, ARID1B, WWC1, PRRC2C, CBX5, PARD3B, MACROH2A1, ECT2, SUMF1,
UBA6, NKTR, ATP13A3, VIM, HIVEP2, PRKDC, ANXA11, SCAF8, KDM4C, VPS13B, KPNB1, RHEX, OGA, ZSWIM5, EGR1, WNK1, TFDP1, PHIP, PICALM, RPLP2, RABGAP1L, PLS3, NFIB, ANK3, CKAP5

Decreased expression (100):
HSPA5 HSP90AA1 GAPDH TMSB4X TPT1 HSP90B1 LAMB3 UBE2E2 HSP90AB1 ALCAM AHNAK CANX IGFBP3 GOLGA4 KRT7 DSG2 LRRFIP1 LDHA RPLP0 VCAN IARS1 CD44 EGFR NUFIP2 GNAS
ANKRD10 GNB1 EPB41L2 YWHAE AHNAK2 LOC112694756 APP ZSWIM6 RBMS3 PABPC1 RACK1 RTN3 SQSTM1 RSL1D1 CAPN2 EIF1 ADAM32 ARL6IP1 S100A10 ACTG1 FRAS1 KRT19 HMGA2 ZBTB20 ANXA2
RPL23 RPS6 ZFP36L1 EREG LAMC2 RPL12 SH3KBP1 RPL32 TBC1D8 ST13 SIPA1L3 SPAG9 MYOF CCDC138 TOP2A SHANK2 SPDYA NABP1 SERBP1 RPL34 GARS1 LAMA4 NAP1L1 PDIA5 NUCKS1
DLC1 AEBP2 TFRC WWTR1 RPS24 TTC3 DDX5 MBNL2 EMP1 MAP4 BZW1 P4HA1 LPP RPL9 KRT18 KRT86 RAB7A ANKLE2 HSPD1 RAB10 N4BP2L2 TPM4 RPS2 HNRNPA2B1 ABTB2
